# JB-14-TF61_0.1uM

Organism: Homo sapiens
Source: Harmonizome dataset NIBR DRUG-seq U2OS MoA Box Gene Expression Profiles
Set type: drug perturbation
Association: gene-drug perturbation associations by differential expression of gene following drug perturbation
Measurement: gene expression by RNA-seq

Dose=0.1uM, Plerixafor, HIV Attachment Inhibitors;Chelating Agents;CXCR4 antagonist;Chemokine CXCR4 (SDF-1 Receptor) Antagonists targeting CXCR4 (Novartis, 65015)

Increased expression (100):
- APRT (adenine phosphoribosyltransferase)
- COX8A (cytochrome c oxidase subunit 8A)
- KRT17 (keratin 17)
- RPL18 (ribosomal protein L18)
- TUBGCP3 (tubulin gamma complex component 3)
- RPS15 (ribosomal protein S15)
- RPS27 (ribosomal protein S27)
- CST3 (cystatin C)
- HSD17B10 (hydroxysteroid 17-beta dehydrogenase 10)
- RPL18A (ribosomal protein L18a)
- BOP1 (BOP1 ribosomal biogenesis factor)
- ROMO1 (reactive oxygen species modulator 1)
- MAPKAPK2 (MAPK activated protein kinase 2)
- MOGS (mannosyl-oligosaccharide glucosidase)
- MDK (midkine)
- MVP (major vault protein)
- TMEM258 (transmembrane protein 258)
- SCAND1 (SCAN domain containing 1)
- RPL36 (ribosomal protein L36)
- NAP1L4 (nucleosome assembly protein 1 like 4)
- SNRPB (small nuclear ribonucleoprotein polypeptides B and B1)
- LSM7 (LSM7 homolog, U6 small nuclear RNA and mRNA degradation associated)
- S100A6 (S100 calcium binding protein A6)
- MTLN (mitoregulin)
- POLD2 (DNA polymerase delta 2, accessory subunit)
- RPS19 (ribosomal protein S19)
- ELOB (elongin B)
- HMGA1 (high mobility group AT-hook 1)
- TIMM17B (translocase of inner mitochondrial membrane 17B)
- RHOG (ras homolog family member G)
- RPS14 (ribosomal protein S14)
- MPG (N-methylpurine DNA glycosylase)
- FKBP2 (FKBP prolyl isomerase 2)
- TIMP1 (TIMP metallopeptidase inhibitor 1)
- LOC112694756 (uncharaterized LOC112694756)
- GSDMD (gasdermin D)
- ALDH1B1 (aldehyde dehydrogenase 1 family member B1)
- MCRIP1 (MAPK regulated corepressor interacting protein 1)
- LGALS1 (galectin 1)
- SDC4 (syndecan 4)
- NSMCE1 (NSE1 component of SMC5/6 complex)
- NDUFB10 (NADH:ubiquinone oxidoreductase subunit B10)
- NSUN5 (NOP2/Sun RNA methyltransferase 5)
- BCL2L12 (BCL2 like 12)
- MICOS13 (mitochondrial contact site and cristae organizing system subunit 13)
- EIF5AL1 (eukaryotic translation initiation factor 5A like 1)
- POLR2F (RNA polymerase II, I and III subunit F)
- SSNA1 (SS nuclear autoantigen 1)
- MRPL14 (mitochondrial ribosomal protein L14)
- RPL35A (ribosomal protein L35a)
- RPL28 (ribosomal protein L28)
- TUFM (Tu translation elongation factor, mitochondrial)
- NDUFA3 (NADH:ubiquinone oxidoreductase subunit A3)
- PRDX2 (peroxiredoxin 2)
- LAGE3 (L antigen family member 3)
- KCNN4 (potassium calcium-activated channel subfamily N member 4)
- DNAJC8 (DnaJ heat shock protein family (Hsp40) member C8)
- PLEC (plectin)
- CD81 (CD81 molecule)
- COX6B1 (cytochrome c oxidase subunit 6B1)
- TBCB (tubulin folding cofactor B)
- PHPT1 (phosphohistidine phosphatase 1)
- NTMT1 (N-terminal Xaa-Pro-Lys N-methyltransferase 1)
- UBE2C (ubiquitin conjugating enzyme E2 C)
- SPANXB1 (SPANX family member B1)
- NDUFB7 (NADH:ubiquinone oxidoreductase subunit B7)
- MZT2B (mitotic spindle organizing protein 2B)
- NTHL1 (nth like DNA glycosylase 1)
- NDUFA9 (NADH:ubiquinone oxidoreductase subunit A9)
- GADD45GIP1 (GADD45G interacting protein 1)
- UBB (ubiquitin B)
- C19orf33 (chromosome 19 open reading frame 33)
- UQCC3 (ubiquinol-cytochrome c reductase complex assembly factor 3)
- RPL35 (ribosomal protein L35)
- S100A2 (S100 calcium binding protein A2)
- ASPSCR1 (ASPSCR1 tether for SLC2A4, UBX domain containing)
- PRPF8 (pre-mRNA processing factor 8)
- NF2 (NF2, moesin-ezrin-radixin like (MERLIN) tumor suppressor)
- BLVRB (biliverdin reductase B)
- MFSD2B (MFSD2 lysolipid transporter B, sphingolipid)
- EIF3G (eukaryotic translation initiation factor 3 subunit G)
- SEC61A1 (SEC61 translocon subunit alpha 1)
- SLC52A2 (solute carrier family 52 member 2)
- IFITM3 (interferon induced transmembrane protein 3)
- EGFL7 (EGF like domain multiple 7)
- ASB6 (ankyrin repeat and SOCS box containing 6)
- HSPB1 (heat shock protein family B (small) member 1)
- RPS5 (ribosomal protein S5)
- P4HB (prolyl 4-hydroxylase subunit beta)
- LINC02762 (long independently transcribed non-coding RNA 2762)
- SLC3A2 (solute carrier family 3 member 2)
- GALK1 (galactokinase 1)
- GNG5 (G protein subunit gamma 5)
- SLC22A17 (solute carrier family 22 member 17)
- BCL7C (BAF chromatin remodeling complex subunit BCL7C)
- MRPL41 (mitochondrial ribosomal protein L41)
- GUK1 (guanylate kinase 1)
- TCOF1 (treacle ribosome biogenesis factor 1)
- WDR46 (WD repeat domain 46)
- PDLIM4 (PDZ and LIM domain 4)

Decreased expression (158):
RAB5IF, PLCE1, DZIP1, GFM2, LRRC37B, TSLIG3B, WTAP, SRSF3, EI24, RNF11, EIF4G2, KCTD9, COPB1, ZPR1, EIF1, SLC30A1, CDK2AP1, RPS4X, AZIN2, CBFB, ADNP2, ATG3, VPS4B, UBE2V2, RPL11,
RXYLT1, NFKBIA, TPM1, ALDH9A1, KNSTRN, RHOBTB3, RGS9BP, MTCH1, PCLAF, OLA1, GTF2A2, SRSF9, S100PBP, MTOR, FTH1, RBM28, FEN1, ALG2, PRDX3, CDKN2C, TM2D3, TOR1B, ARL6IP1, YWHAQ, GNPTAB,
MOAP1, UBAP2, WAC, TPT1, JPT2, SPG21, STMN1, C1QBP, CISD1, ALOX5, PALLD, MAPK9, LTA4H, RAB22A, ADNP, PPP1CC, SRSF8, BTG2, FSTL1, TMEM106C, MAGEA3, PPP2CA, RBPJ, NAP1L1, TMSB4X,
EIF3L, XPOT, NDN, PCLO, USP13, FAM111A, FBXW8, JAGN1, EID1, ZNF529, MISP, SMIM12, C1D, TIMM9, CMAS, RHNO1, SRSF2, HMGN4, SLC4A3, FBXO7, ACCS, TYMS, ANXA5, TTC8, GLRX5,
EEF1A1, GABARAPL2, DIPK1A, ATP6V1E1, RAN, BUB3, TTC39C, JUND, FHL2, PCDHB16, PRKAA1, TMEM97, DGKA, MRFAP1, SIN3A, PABPC4, SYT17, MOGAT2, RHOA, THAP11, TAF11, PPP2CB, BIRC5, NCOA4, TOP3A,
RCN1, FUNDC1, USP21, QSER1, TMEM45A, RNF4, CNOT9, TGFBR1, RPL32, CDC42, GLYAT, SLBP, UBE3B, TBC1D5, LARS2, PRIM2, KLHL2, ESCO2, RAB23, LMAN2L, CLPTM1L, RAB5C, ERBIN, FUBP3, DDX5,
MED4, RPL5, ADPRHL1, L3MBTL2, RRAS2, SMARCA5, MAPK6, YY1

Link: https://pubchem.ncbi.nlm.nih.gov/compound/65015
